CRCGN014_HEPG2_3H:I03
Homo sapiens, Harmonizome dataset Carcinogenome Chemical Perturbation Carcinogenicity Signatures

4'-amino[1,1'-biphenyl]-4-ylamine 19.54 um perturbation at 3 h in HEPG2 (Carcinogenome)

Set type: small molecule perturbation
Association: gene-small molecule perturbation associations by differential expression of gene following small molecule perturbation
Measurement: gene expression by L1000 assay

Increased expression (22):
- CHN1 (chimerin 1)
- LCN2 (lipocalin 2)
- MYLK (myosin light chain kinase)
- NUDT9 (nudix hydrolase 9)
- EPHB2 (EPH receptor B2)
- CXCL2 (C-X-C motif chemokine ligand 2)
- SLC27A3 (solute carrier family 27 member 3)
- INPP4B (inositol polyphosphate-4-phosphatase type II B)
- LYN (LYN proto-oncogene, Src family tyrosine kinase)
- CYCS (cytochrome c, somatic)
- MELK (maternal embryonic leucine zipper kinase)
- TREM1 (triggering receptor expressed on myeloid cells 1)
- TNIP1 (TNFAIP3 interacting protein 1)
- DCUN1D4 (defective in cullin neddylation 1 domain containing 4)
- SSBP2 (single stranded DNA binding protein 2)
- HLA-DRA (major histocompatibility complex, class II, DR alpha)
- RRAGA (Ras related GTP binding A)
- SKIC8 (SKI8 subunit of superkiller complex)
- IKBKE (inhibitor of nuclear factor kappa B kinase subunit epsilon)
- ZMYM2 (zinc finger MYM-type containing 2)
- SRC (SRC proto-oncogene, non-receptor tyrosine kinase)
- IKZF1 (IKAROS family zinc finger 1)

Decreased expression (19):
CDC20, CASP7, OXA1L, SPAG4, KDM3A, DERA, ADI1, RGS2, DNTTIP2, SNX11, ST6GALNAC2, TCFL5, NRIP1, PMM2, NTSR1, DMRT1, SOAT2, DEPDC1, FOXE1
